Gene list: CPC005 A549 6H-fluphenazine dihydrochloride-10.0
Species: Homo sapiens
Database: Enrichr library LINCS L1000 Chem Pert
Set type: genes differentially expressed after treatment with a drug or compound
Resource: https://clue.io/

Up-regulated or higher (4):
- BZW1 (basic leucine zipper and W2 domains 1)
- EDA (ectodysplasin A)
- NOLC1 (nucleolar and coiled-body phosphoprotein 1)
- PROS1 (protein S)

Down-regulated or lower (3):
FGA XBP1 IGHM
